# CRCGN008_HEPG2_24H:F07

Organism: Homo sapiens
Source: Harmonizome dataset Carcinogenome Chemical Perturbation Carcinogenicity Signatures
Set type: small molecule perturbation
Association: gene-small molecule perturbation associations by differential expression of gene following small molecule perturbation
Measurement: gene expression by L1000 assay

DMSO perturbation at 24 h in HEPG2 (Carcinogenome)

Increased expression (53):
E2F2, ABCC5, RPP38, NUDT9, PRKCD, C2CD2, SLC27A3, BACE2, MLLT11, STK10, PEX11A, SNAP25, CEP57, CCNA1, NOSIP, IKBKE, PTGS2, DCUN1D4, HEBP1, H2BC12, VPS28, KLHL9, KIF20A, NSDHL, MAP7,
RRAGA, CENPM, FGGY, FADD, DUOX1, PRKCZ, PHLPP1, PLCXD1, BAX, ACYP1, OLR1, HINFP, ATP10D, S100A1, GABPA, B4GALT4, VPS13D, LARP4B, ANO1, SAV1, PIGN, ABCD3, PPP3CC, PLOD1, C8G,
KHDRBS3, DBR1, IRF3

Decreased expression (67):
- LDHD (lactate dehydrogenase D)
- GNAS (GNAS complex locus)
- DHRS7 (dehydrogenase/reductase 7)
- ST6GALNAC2 (ST6 N-acetylgalactosaminide alpha-2,6-sialyltransferase 2)
- LAP3 (leucine aminopeptidase 3)
- C2CD5 (C2 calcium dependent domain containing 5)
- DNTTIP2 (deoxynucleotidyltransferase terminal interacting protein 2)
- CCNB1 (cyclin B1)
- TARBP1 (tRNA guanosine 2 -O-methyltransferase TARBP1)
- ADI1 (acireductone dioxygenase 1)
- CCNB2 (cyclin B2)
- FASTKD5 (FASTK mitochondrial RNA regulator 5)
- RRP12 (ribosomal RNA processing 12 homolog)
- ATP5F1E (ATP synthase F1 subunit epsilon)
- OXA1L (OXA1L mitochondrial inner membrane insertase)
- ACLY (ATP citrate lyase)
- SUPV3L1 (Suv3 like RNA helicase)
- PKIG (cAMP-dependent protein kinase inhibitor gamma)
- CASP7 (caspase 7)
- ADRM1 (ADRM1 26S proteasome ubiquitin receptor)
- NDUFS4 (NADH:ubiquinone oxidoreductase subunit S4)
- COX6C (cytochrome c oxidase subunit 6C)
- TMEM140 (transmembrane protein 140)
- SPON2 (spondin 2)
- TUBA1C (tubulin alpha 1c)
- SNX11 (sorting nexin 11)
- IFIT3 (interferon induced protein with tetratricopeptide repeats 3)
- TUBA1B (tubulin alpha 1b)
- LAMP3 (lysosome associated membrane protein 3)
- DDX27 (DEAD-box helicase 27)
- SRFBP1 (serum response factor binding protein 1)
- RAD17 (RAD17 checkpoint clamp loader component)
- CCL22 (C-C motif chemokine ligand 22)
- SUPT6H (SPT6 homolog, histone chaperone and transcription elongation factor)
- LAMA5 (laminin subunit alpha 5)
- LSM5 (LSM5 homolog, U6 small nuclear RNA and mRNA degradation associated)
- IFIT5 (interferon induced protein with tetratricopeptide repeats 5)
- KIF2A (kinesin family member 2A)
- SRP14 (signal recognition particle 14)
- SLC25A3 (solute carrier family 25 member 3)
- ISCU (iron-sulfur cluster assembly enzyme)
- SLC50A1 (solute carrier family 50 member 1)
- RPLP2 (ribosomal protein lateral stalk subunit P2)
- MCOLN3 (mucolipin TRP cation channel 3)
- CS (citrate synthase)
- BLCAP (BLCAP apoptosis inducing factor)
- RPS24 (ribosomal protein S24)
- CSNK1G3 (casein kinase 1 gamma 3)
- RGS19 (regulator of G protein signaling 19)
- TUBA1A (tubulin alpha 1a)
- DNAJC2 (DnaJ heat shock protein family (Hsp40) member C2)
- PLGRKT (plasminogen receptor with a C-terminal lysine)
- POMP (proteasome maturation protein)
- CCNH (cyclin H)
- IFI44 (interferon induced protein 44)
- PPWD1 (peptidylprolyl isomerase domain and WD repeat containing 1)
- REPIN1 (replication initiator 1)
- CTSK (cathepsin K)
- ASPN (asporin)
- IFIT1 (interferon induced protein with tetratricopeptide repeats 1)
- SEM1 (SEM1 26S proteasome subunit)
- MACF1 (microtubule actin crosslinking factor 1)
- RPL36A (ribosomal protein L36a)
- OAS2 (2'-5'-oligoadenylate synthetase 2)
- PPP1R16B (protein phosphatase 1 regulatory subunit 16B)
- RPL11 (ribosomal protein L11)
- TGIF2 (TGFB induced factor homeobox 2)
